Organism: Homo sapiens
Source: CM4AI KOLF21J CRISPRi Gene Perturbation Atlas, Harmonizome

Up-regulated genes (195):
TMEM132A, SIX6, ATAD1, TYRP1, DDX43, LOC122539214, FSIP2, AMBP, ZFP91, SMIM7, CALCA, TMPRSS15, SCNN1G, KIF27, CCR7, F2, RP1, SCNN1B, GPR17, COX19, XCL1, FOLR1, CRHR1, IMPG1, LRRC24,
SYTL5, SCIN, CUBN, HMGB4, ITGB6, CSNK2A3, PNMA5, HUWE1, FGF4, IL6, BMPR2, EPHB6, MMP24OS, SPMIP11, OXGR1, STPG3, EZHIP, NPPA, TAS1R3, NPIPB15, SLC17A6, PLCD4, WDR87, POLR1A, CFAP47,
BSPH1, AIF1L, IFITM10, GRIN3B, SHOX, C13orf46, OR2AT4, PRTN3, RERGL, VAX2, SLC16A7, RUNX3, BLACAT1, TRPM8, RNLS, MMGT1, CLIP4, HSD17B3, SPEGNB, CHCT1, CD8B, PRB4, FAM227B, STMND1, ANXA1,
GPRC5D, SFXN3, PRM1, CR1, FPR3, NKD1, RP9, LUZP4, MIA, CTDP1, PLAAT4, C4BPA, CABP4, FOXN4, CYSRT1, DAND5, R3HDML, COX6A2, POPDC2, HHLA1, SMIM17, NEK5, HPR, TPPP3, TECRL,
SLC22A8, SLC22A7, RBM44, NPIPA7, ANKRD62, SPG21, HGF, CAPN11, POSTN, BMP5, EIF4E1B, HLX, H2BW1, ENPP6, EQTN, TSPAN8, TTC9B, CD48, PVALEF, CDCA2, CLIC5, MYH1, GCKR, ZNF599, DYNAP,
GAB3, SPDYE6, CCNA1, HS3ST6, HSF5, UBE2U, ITGAM, TMEM235, NOS2, PCDH12, PLET1, SLC46A1, S1PR1, MMP13, KCNJ2, VTCN1, BMP3, TRIM73, ITIH6, MYOZ2, PYGO2, CCDC24, STARD4, ACSBG2, LAMB4,
PTH2, NKX6-2, ACP3, TEX35, ESR1, SLC5A11, UBE3D, NXF3, MGAM2, LCK, SIGLEC11, PCDHB14, TRPM5, SIGLEC15, TAF9B, PRKRA, ART1, BFSP2, TRPA1, SCRT2, LPA, MBD4, RGSL1, VAMP2, CCDC92,
CLEC12A, CPSF6, PODXL, ANO3, UQCR11, DAW1, EVPL, GLT6D1, MGAM, GFY, LMX1A, AJUBA, BTC, SHOX2, MEIG1, RELN, HMX1, ADAM7, SLC23A3, SMCO3

Silenced gene: DHX34
